Set: MTOR CPC006 SW620 6H:BRD-K69932463-001-03-1:10
Species: Homo sapiens
Database: KEA3, L1000FWD kinase drug targets library
Content: genes that change under drugs that target the kinase (L1000)

Genes (433):
PHGDH, LRRFIP1, PWP1, SLC5A3, FAM171A1, FUT9, MS4A4A, CDKN2C, PABPC3, HOXA5, AGO3, TVP23B, LUM, SPTSSA, SLC35E2B, JMJD6, HLA-B, GOLGA8H, KCNN4, APBA2, BTG1, PNRC1, LBH, PSPH, KARS1,
IDH3A, PBX1, SHB, ESR1, MYO1B, CYB5A, TPM4, GAS2L1, IL32, ECM2, USP13, KDELR3, ALDH3A1, PDGFA, UCHL1, NET1, C1QA, EIF3D, ITGA3, REEP1, STAB1, SLC16A7, LAPTM4B, HMOX1, EPCAM,
HSPA6, HP, CHI3L1, SKAP2, GCLM, DUSP6, IFI30, WDTC1, PPP1R2, DEFB1, PTGS1, PIN1, NRIP1, FNTA, CERK, ANKRD10, AHNAK2, NEBL, PLEKHB1, MAP7, LHX2, CHAC1, KRT19, NRN1, EPRS1,
SEMA6A, CELF2, TSPAN4, ASNS, LDHB, SERPINA1, SORD, CEACAM5, MAN1A1, DCN, NAP1L1, AMDHD2, SQLE, DAPK1, SERPINA6, PLK2, OXTR, ATP1B1, CFB, DESI2, PAEP, TSPAN13, KRT15, DUSP2, PNMA2,
ZFAND6, PYGB, HLA-C, ATP7B, YPEL5, ETNK2, CLIC4, COL11A1, KLF6, NR3C1, MCL1, LRRN3, NKX3-1, CD14, HAL, OGA, SLC25A4, CRABP1, RPS11, LRP10, OSR2, DIDO1, EIF3F, GCLC, EFNB2,
CYP3A5, MSLN, IGF1, FOLR1, TPP1, ZMIZ1, SLC19A2, FABP5, ABCB6, GAS7, CDC42, LGALS4, MRPL13, ARL3, MB, DDIT4, CCDC28A, KRT5, PEG10, NCOR2, RAD1, PLEKHF2, YWHAE, TFPI, CNN3,
FOXG1, ANXA10, ITGB3, ATP13A3, PRDX1, RCAN2, SLC39A14, EDN3, VPS28, MSMO1, RPL38, PRDX2, LYZ, SERPINH1, PLAGL2, GSK3B, IGFBP2, ANXA1, PSAT1, KANK1, SIAH2, RNASET2, CCND2, PAGE4, TAGLN,
JUN, SP110, TMEM109, CXCL14, EFNA5, MEX3D, PRPF4, CCND3, PSMD2, TCF4, NPY1R, PFN2, ETV5, TACSTD2, RPS14P3, SLC26A2, TXNL4B, KIZ, S100A8, ERBB3, CD2, JUNB, NDNF, RHOB, TXNIP,
IDI1, POLD4, COLEC12, AZGP1, IGFBP4, CDK6, IGFBP5, CEACAM6, SPARC, CDC25A, CD163, ALDH3B1, IGBP1, SFPQ, OAS1, VLDLR, GRAMD1C, VNN1, RRAS2, BAX, CIAO3, MXRA7, TMEM14B, TSPAN7, MERTK,
CXCL9, TUBD1, IGF1R, CRK, ABAT, SFRP1, CXCL10, CSTA, UBE2M, G0S2, EIF4B, EIF4G1, KCNK3, PTPRO, C7, VEGFA, CYBB, MGLL, RPL22, CLDN10, SERPINF1, MVP, CAV1, ATIC, DAXX,
PRMT1, MACROH2A1, IDH1, SDC1, WNK1, PRRC2C, GALNT3, ANXA4, SLC25A32, TFRC, ADAM10, NAT1, TRAC, C1QB, PSMB8, ARHGAP1, TENT5C, SFRP4, ZNF277, KRT4, CCNG1, TMEM14A, LAMA4, RHOBTB3, TESC,
OAT, BAG2, CYP1B1, PLXDC1, PPID, DARS1, ME1, SLPI, MXI1, MX2, BNIP3L, CCNG2, SLC5A6, RFTN1, ADM, HLA-F, CYBA, RGS13, SGK1, HBD, TCF25, BASP1, LTF, GSTA1, SLC30A1,
ABCB1, LYPLA1, SDF2L1, IMPDH2, GRB14, SLC3A2, SLC7A5, NOP53, PIK3R1, DNAJA1, HSD17B11, RPL14, ZNF586, RBM34, ZNF329, PRKCI, HSPH1, HIPK1, DNAJB1, GPX4, IGFBP7, SH3BGRL, PPP3CA, RPL36, AGR2,
TPD52L1, F2RL1, SULT1C2, HMGCS1, CPM, GRIA2, PSENEN, SKP2, SPOCK2, RCBTB2, TCN1, SPARCL1, SLC39A6, TFF3, WWTR1, RBP1, TFF1, TSPO, HSPA1A, NELL2, NDUFAB1, LRP8, S100A2, ABCG2, ZKSCAN1,
ADGRG6, NR2F2, CKS2, PDGFC, HNF1B, TUBA1A, PRKCH, HBP1, TXNDC15, TST, CYRIB, TBC1D9, HSPE1, RPL4, HES1, DHCR7, EIF3L, MTMR11, DNAJB9, PRAME, HOPX, ABCA1, GNPDA1, AGT, UBE2S,
CD302, N4BP2L2, RPL15, LMO4, DUSP5, PREB, GSE1, MOB4, ATP9A, ADD3, PFKP, NRCAM, MARS1, GUSBP11, RAD23B, ALDH2, IARS2, HSPA5, IGKC, EIF1AX, TAF10, CEBPZ, VGLL4, ID4, PCMTD2,
GLIPR1, IGF2BP3, FASN, DCLK1, PSMB9, PCBP2, ALDH1A1, SPINK1, CHORDC1, NQO1, CSGALNACT1, EIF4A1, C3, H2BC8, TRA2B, PHIP, PIR, DDX21, PTP4A1, CYP51A1, TYROBP, CES1, SELENOT, XBP1, EDNRA,
RIOK3, PACSIN3, KHDRBS3, F3, PLEKHB2, YBX3, ANXA11, ARMCX3
